# Cell-essential genes in NB69

Organism: Homo sapiens
Source: BioGRID ORCS
Library: Human CRISPR Library v.1.1 (CRISPRn, knockout, Cas9)
Format: Pool, negative selection
Genes scored: 17995
Analysis: BAGEL
Hit criterion: Score.1 (Bayes Factor) > 0.0
Study: Behan FM (2019), PMID 30971826

Genes with a Scaled Bayesian Factor (BF) greater than 0 were identified as fitness genes (hits) for this cell line in this CRISPR screen. The modified BAGEL analysis computed gene-level BFs by the sgRNAs by averaging them instead of summing them. A 5% FDR threshold was used.

Hits (1580):
RPL12, RPL24, NOP58, PUF60, PSMA7, POLR2A, SNRPD3, LMNB1, GTPBP4, ACTR1A, NARS1, ATP6V0C, SARS1, TPT1, BCL2L2-PABPN1, BANF1, ALG1, ABCE1, YARS1, WDR43, UBE2I, UBE2D3, TUBG1, TUBA1B, TOP2A,
TINF2, TERF1, SRSF3, SNRPG, SNRPE, SNRPA1, SMU1, SEH1L, RPS8, RPS28, RPS15A, RPL7, RPL5, RPL37A, RPL36A, RPL34, RPL32, RPL3, RPL29, RPL23, RPL19, RPL18A, RPL17, RPL15, RGPD6,
RAN, PRPF19, POLD1, NEDD8, MAK16, LAS1L, KIF11, IPO11, IMP3, H2BC15, H2BC7, H2BC3, HEATR1, FAM86B1, EIF4A3, EIF3F, EIF1, DKC1, DAD1, CDC27, SACM1L, THOC2, LCE1E, UBL5, RPL36,
VCP, PAK1IP1, RPL13, ACTR10, RPS20, PSMA6, CSE1L, SF3B5, PAFAH1B1, SSU72, WDR18, CCND1, RPS16, WDR33, WEE1, GGTLC2, ALG1L1P, TSLIG1, SRP19, SBDS, HSPA9, NUBP1, PPWD1, KRTAP9-2, CINP,
TUBB, DDX56, SMC4, SNRNP25, OGT, SRBD1, PSMA1, NXT1, ARF4, CDC16, DHDDS, CDK9, SPOUT1, RPLP1, ESPL1, ERCC3, RRM1, AURKB, RHEB, MCM3AP, CNOT3, RBM25, NUTF2, ATP6V0D1, CARS1,
DDX21, CSNK1A1, WDR74, YBX1, HAUS5, UBTF, PPIL1, RPL27A, INTS9, SPC25, GPX4, NIFK, RAD51, MED20, DBR1, FIP1L1, EIF4A1, SNU13, PSMA3, SOD1, KIF23, EIF4E, SAE1, RPS23, PRPF38A,
RPLP2, MDN1, XAB2, NCBP2, EIF6, ACTL6A, WDR75, LTO1, PRELID1, RPS27A, PSMD11, DMAP1, SRP54, FAU, DDX5, RPL21, RPS5, RPS21, TOP3A, ABCB7, KAT8, RTF2, PRPF31, CENPA, MARS1,
NOP56, RPL11, PCBP1, TSR1, PPP1R12A, ISCU, SART3, WDR1, RANGAP1, RPL6, RRS1, CDIN1, UTP6, PSMD6, ERH, POLR3A, RPS11, SF1, SNRNP200, PCBP2, MDM4, ATP6V1E1, NAA50, RPF2, DYNLRB1,
ANAPC10, EIF3D, LSM2, ILF3, RPL38, ARIH1, COPS5, RPL8, PLK1, TTC27, COPS2, ANAPC1, SF3B6, UFD1, PSMG4, IGBP1, CIAO2B, PRMT1, ENY2, HAUS1, RPL26, HNRNPK, TUBGCP2, RPS12, DDX54,
KIF18A, PGAM4, RPL31, YPEL5, RPS15, MFN2, CWC22, NIP7, CKAP5, GMPPB, NUP155, RSL1D1, CDC7, RPL30, PRPF38B, POLR2B, SNRPD1, ATP5F1A, XRCC6, POLR2C, CPSF3, NUCLEOLIN, DYNC1I2, MAD2L1, USP7,
GTF3C5, RCC1, RPA3, CENPM, CDK6, TUBE1, PPM1D, WDR77, TRMT112, PRELID3B, FNTB, INTS6, RPS18, RBBP4, NPM1, RUVBL2, PSMB5, DNAJC9, PES1, C19orf53, METAP1, DHX9, PSMD13, PHB2, RBMX,
TMA7, COPB1, PSMB2, EIF3A, CDC23, ALG2, PSMB6, PPP4C, LONP1, COPB2, RPS19, PPIL2, SSRP1, PSMD12, GRWD1, SUPT5H, UBA52, RPP25L, NUP98, EEF2, PWP2, NAT10, ARL2, SRSF7, SRSF2,
RPL23A, PDPK1, UXT, MED6, RSL24D1, PRAMEF6, RPL10A, RPS13, TIMM9, PRPF8, RPS14, RTCB, COPS8, BIRC5, PRC1, POLD2, ECD, WDHD1, CHMP4B, XRCC2, GTF2A2, SKIC8, PTPN11, EDC4, MAT2A,
LSM5, CDIPT, XRCC3, GPN2, VARS1, USP17L5, TBC1D3F, RPS4X, ELP1, METTL16, THG1L, ELOB, NDC1, TUBGCP4, RPS7, DDX18, TARDBP, UBR4, PSMC3, CTDP1, QARS1, HSCB, SEC13, SNW1, TMED10,
CDK1, NELFCD, PUM3, NOL9, UTP4, EIF3B, TCP1, LYRM4, PRPF40A, GTF2B, STX5, DHX15, DDX39B, EIF5A, SNRPF, PDCD11, RFC5, GINS2, OSGEP, TSR2, XPO1, PPP1R8, H2AC14, POLR2K, EXOSC4,
CDC5L, PSMB3, POP5, RRN3, EIF4G2, CMTR1, CHEK1, CCT8, HAUS3, TBCA, ATP5F1D, NPIPA5, DHX37, NGLY1, CDC42, LSM4, MED14, ORC6, RPL13A, PPAN, EIF2B2, VCX2, IMP4, DARS1, MCM5,
TIMM10, CUL3, TTC4, RNASEH2A, SF3B3, RCL1, ACIN1, CWF19L1, THOC3, CCNK, PDCD7, NDOR1, NOP16, DONSON, TRAPPC3, SFPQ, COPA, RPA1, TARS1, SPC24, MCM2, FBXO5, PNN, EFL1, CDT1,
RBX1, HEATR3, PSMC6, GINS1, RPP21, RPAP1, INTS11, HNRNPL, RIOK1, ALG14, MFAP1, BUB1, HDAC3, NUS1, PNO1, PLK4, POLR2F, UTP15, RPSA, CPSF2, PCID2, THOC7, RRP7A, TRAPPC1, RBM17,
U2AF1, AAMP, CCT6A, DTL, SRSF6, LCE2A, CRNKL1, DDX47, GTF3C1, NUP50, CLP1, LARS1, CDC20, POLR2G, USP5, HCFC1, SMC2, RPS6, CENPE, FNTA, EXOSC7, CHCHD4, HAUS4, YRDC, PLRG1,
ATP6V1H, USP39, GOLGA6A, BMS1, ACTR6, RACK1, GTF2E2, CRKL, PHB1, EXOSC3, MCM6, TTC1, SRSF10, BCLAF1, NEDD1, ZNG1A, GNL3, TICRR, ATP6V1A, SMC3, HJURP, KIN, CTCF, PRPF4, HSPD1,
EIF2S3, RPS9, WDR82, PSMB4, RBM14, POLR2L, PSMB7, DIMT1, MRTO4, GSPT1, RPL4, POLR1F, CDC45, SENP6, DDX49, PSMD2, RPL14, ABT1, SDAD1, NSA2, MTOR, RPP38, NKAP, POLR3B, RPL35A,
EIF2B4, HYPK, LSG1, RPA2, SNRPD2, HSPE1, RPS3, PSMD3, EIF3I, TUT1, PPP1CB, NUDT21, FECH, LDHA, IPO13, NUP43, BUB3, PSMD14, NUDC, ELAC2, GTF3C4, TOPBP1, MCTS1, SNRNP27, FARSB,
DUT, RRAGA, PSMG3, NDE1, PSMA5, GPKOW, MPHOSPH10, CCT4, RNF113A, RNPC3, CIAO3, NOL7, TUBGCP3, SNRNP70, KRTAP9-6, SMNDC1, TUBGCP6, PRMT5, NCAPH2, RHOQ, DCLRE1B, ZBTB11, DGCR8, DTYMK, YAP1,
CDC26, LUC7L3, ATP5PO, NRDE2, STN1, ISY1, MED28, NAPA, TACC3, LSM3, RRP12, OIP5, LSM7, TXNL4A, GARS1, HUWE1, VRK1, DDI2, NOP10, PPIL4, RTEL1, NOL6, RAMAC, GNL3L, PPP1R7,
CIAO1, DDX10, NGDN, RPS24, LTV1, CENPW, POLR2D, SAP18, CIRSR, NSL1, CDC123, YEATS4, THOC6, MED4, EIF1AX, MDM2, BRF1, RPL18, TUBA1C, TFIP11, RBBP6, CCT3, UTP20, ARFRP1, RNMT,
COPS4, EIF1AD, ATL2, SEPSECS, BCL2L1, SMC5, ELP6, KRR1, NPLOC4, TIMM13, MRPL34, TOP1, BRIX1, CCNL1, AQR, TOMM22, CCNA2, EXOSC2, FDX2, UBA1, CNOT9, GINS4, RPL7A, SRSF11, TRNT1,
MED11, DENR, SHOC2, CCT2, PMPCA, SYMPK, TP53RK, GABPA, FCF1, SRSF1, POLR3F, TAF1C, YJU2, CRCP, 729574, NAA20, KRTAP5-10, PKMYT1, ARGLU1, CHERP, EWSR1, LCE1F, SON, URI1, POTEM,
H2BC9, H2BC4, ATP6V1D, EEF1A1, UPF2, NCAPG2, U2SURP, SS18L2, EFTUD2, LCE1A, BOP1, AK6, PSMA2, ALG11, KRTAP9-4, BYSL, LAMTOR3, PPP2R1A, ANKLE2, DDX11, MED18, IFNL2, TEDC1, SMC1A, CENPK,
TIMM22, POLR1B, XRN2, HAUS6, DCTN3, GET3, XRCC5, BRF2, RINT1, TRIM49D1, MCM4, NMT1, HNRNPU, EXOSC6, DCTN6, POP4, MED31, SKP2, SCFD1, CMPK1, NMD3, H2AC19, DEFB103B, FARSA, MYC,
PFDN5, EXTL3, TPRKB, RPP14, RFC4, NOC2L, THOC5, DDB1, HAUS7, MRGBP, NELFB, ABCF1, TMEM183A, MORF4L1, NOL10, POLR1C, JMJD6, MED22, GATA3, RIOK2, BTBD7, ATP13A1, NCAPG, POLR3K, SHQ1,
WDR36, CTNNBL1, BPTF, GEMIN8, TNPO3, MAX, WDR12, DNAJC8, MBTPS2, POLR1E, SF3A2, WDR70, RER1, H2AC20, GTF2E1, SYS1, RFC3, TPR, C1D, ERCC6-PGBD3, ATP5F1C, ORC4, GTF3C2, NUP85, RRP1,
MBIP, HNRNPH1, CHMP7, RNF20, ZNF830, GABPB1, SUPV3L1, TXNL4B, NHLRC2, LSM11, METAP2, NCBP1, EXOSC9, SF3B4, DR1, PRR13, DDX52, VCX, SASS6, PPM1G, LETM1, SNRPB, SKA3, ZNF407, DDX6,
DCP2, RAD1, SGO2, EIF5, CDAN1, ZNF335, RRP9, CDK7, VBP1, NCAPD3, UBE2L3, APEX2, MAEA, UBAP2L, EIF2S2, PWP1, DDX23, KBTBD2, SMARCA5, CENPN, DDX20, NUBP2, COG3, RPLP0, RAC1,
PYROXD1, SF3A3, UBB, POP7, TIMM44, UTP18, SGO1, ELOC, NUP205, ZNHIT2, GRB2, UBA2, VPS25, RNPS1, CTU1, SUPT6H, SINHCAF, CLASRP, GRPEL1, RAD51B, IFITM3, EEF1B2, CCDC12, ALG8, DNAJA3,
PSMG2, MMS19, VCY, DHX35, PSTK, CLNS1A, PMF1-BGLAP, SNRNP40, MTREX, PSMA4, TSG101, KARS1, RMP64, POLR2E, GPN1, POP1, LCE2B, EIF3M, CHAF1B, SNAPC2, PSMD4, ZNF705D, POLR2I, UPF1, ELL,
TBCB, POLR2H, RPL35, H2AC17, SREK1, VPS18, POT1, ATP5MG, RBMXL1, MYSM1, DDOST, ELP4, KRTAP5-6, SUMO2, RPL22, H2AC16, POLE2, ZNF593, SKA1, DPH3, ATXN10, DCTN5, KRTAP5-1, RNGTT, PPA1,
ATP6AP2, DHX16, DCTN2, TPI1, POLR1A, H2BC6, DDA1, EIF3J, BCL2, TRMT5, MASTL, MAD2L2, CDC37, ARMC7, RPS25, ANAPC5, RPN2, EPRS1, CAPZB, NSF, OSTC, COX7B, GMPS, DICER1, DHFR2,
MUC20, RPS10, TRIAP1, SMARCB1, IMMT, PPP1R11, HTATSF1, TUBGCP5, CTC1, H3C14, MRPL55, AARS1, TAF10, THAP1, PAM16, FURIN, NRF1, SUZ12, TAF1, CDC6, CTAG1B, KPNB1, NUDCD3, AIFM1, WDR7,
RNF8, CRCT1, NVL, RBBP5, EXOSC8, BAK1, GTF2A1, OTUD5, NELFE, COPZ1, CFAP298, ISG20L2, TRAPPC8, ZPR1, ANAPC4, RRM2, TEX10, MCL1, TBL3, SNAPC4, PDRG1, AFG2B, INTS12, ERCC2, RFPL4A,
PRAMEF5, ATP6V1B2, SF3A1, POLE3, MRPL39, H2AC18, MTBP, RMI1, USP37, RRAGC, AFG2A, PLGLB2, ERVW-1, SAMM50, NUF2, BCCIP, NHP2, TAF1B, H2BC13, RBM39, PNKP, NAA25, PDCL, PA2G4, FAM25A,
MIS18A, RPL27, PRAMEF7, PFDN6, H2AC15, RABGGTB, MZT1, UBR5, PKM, CCT7, MRPS18A, DPAGT1, ARCN1, SMARCE1, OPA1, SYF2, TBCD, DDX27, POLA1, WDR83, VMA22, CFAP20, SPCS3, EXOSC1, NOPCHAP1,
POTEJ, GUK1, H3-4, NOL12, USP36, SEPHS2, RBM42, SARNP, PISD, PTMA, INO80, ELP3, PSMC1, COX17, TIMELESS, GNL2, MCM3, U2AF2, FSAF1, FTSJ3, EIF5AL1, TRA2B, INTS4, SDE2, CSTF3,
ARPC4, SNAPC1, DEXI, ATP2A2, TXNRD1, KRTAP21-1, WDR5, KANSL2, UBE2F, RAD21, PMF1, INTS3, TRMT6, SDHC, MYBBP1A, WSB2, WDR25, EIF2B5, H3C13, ACTR2, TMA16, KMT2D, MTRF1L, TRAPPC2, PFDN2,
AURKA, NAA10, TIMM23, CHMP2A, LIN52, ARHGEF5, MRPL35, LCE2C, ZNF207, URB1, KRTAP4-11, STX18, ZNF492, TOMM40, ZBTB2, KDM8, HSP90B1, SLC25A3, SLC35B1, EIF3H, EIF3K, ZBTB17, RPF1, RPL7L1, DHFR,
RRP15, UBE2C, MRPS21, BUD23, WDR48, PDCD5, NOM1, SMS, TXN, HAUS2, CENPO, ARF1, NDUFB3, NRBF2, PHOX2A, YKT6, RABGGTA, HERC1, MARS2, KPNA2, MED17, KMT2A, ORC5, H2BC11, GET4,
PCF11, NUP160, VCF2, IGF1R, RPP30, YY1, SETD1A, DDX24, KRTAP5-11, GAR1, RTF1, SNAPC3, YAE1, SEM1, POLR3C, CENPC, ETF1, DDX59, GTF2IRD2B, TAF8, ADAR, NDUFA13, FANCI, VPS29, MCRS1,
GEMIN5, HUS1, PGGT1B, CEP192, FEN1, ATP6V0B, YJU2B, EIF2S1, PPP1R2, RPAP3, RNASEH2C, SSX4, DYNC1H1, BTF3, SFSWAP, VOPP1, KCMF1, MMS22L, PELP1, HMGB3, SMC6, RFT1, NELFA, SRF, NUP62,
KIF4A, HARS1, PRRC2C, FANCD2, RMP24, BTAF1, MIX23, ARPP19, TDP2, RBBP8, PFDN1, INTS8, RPL26L1, SART1, STRAP, MEPCE, TCOF1, NSMCE3, H2AJ, NUP133, MAD2L1BP, DHX33, AMD1, UBA3, F8A3,
TAF2, CHORDC1, MBTPS1, ILF2, SCGB1C1, IPO9, UTP25, FCGR1BP, EIF2B3, SOFU1, SRP68, NDC80, CNOT7, QRSL1, TFRC, COPG1, UTP23, CHD1, NOMO1, WDR3, RPS19BP1, LIG1, MED27, EIF3CL, POM121C,
SRCAP, RAD9A, HAUS8, NDUFA1, INCENP, AATF, RANBP1, UBE2V1, ESS2, GEMIN7, FDXR, CRIPTO, RGPD2, H2BC18, STT3A, POLD3, DYNC1LI2, AHCTF1, NUDT4, ABHD17A, VMA21, ATP5PF, BARD1, COPE, PNISR,
HAP1, AP2M1, UQCRH, RAD17, OCM2, PNPT1, RPP40, DSCR4, B4GALT7, ARHGEF35, RFC2, GFM1, ATP6V1G1, KRTAP4-12, WARS1, MT1E, XRCC4, THOC1, PRPF18, SSB, PPP1CA, MRPS6, TIMM29, MIS18BP1, POTEI,
SRRM1, NDUFC2-KCTD14, NR2C2AP, HSPA14, HNRNPF, MVK, ERCC6L, ZZZ3, SYNCRIP, TFB2M, RPN1, TEN1, ARHGAP11A, CTU2, RPAP2, ALG13, MRPS24, ITGB1, SRRT, SNF8, PTK2, CPSF4, PPP4R2, PSMB1, STAG2,
MRPL41, GGPS1, RWDD4, CDKN2AIP, PPP1R14B, PIGL, PPIE, RARS1, EXOC2, FAF2, RPS2, DCUN1D1, RIC1, C8orf33, GBF1, PSMD1, CTR9, GLRX3, UBE2N, RARS2, UBE2T, DDX51, CDK11A, FAM32A, PRPF6,
PIGC, KRTAP10-9, ZCCHC9, CSTF1, CLSPN, GTF3C3, PPP2R3C, EAPP, CCNH, LGALS9, NUP214, UBE2M, NAA30, LAGE3, OSBP, RPE, API5, CMC1, SLC30A9, PRP4K, C12orf75, MED21, CDC73, SLC25A5, PGAM1,
SAMD4B, SPECC1L, GTF2H2C, PRR23D1, TANGO6, ADAT3, KDM5A, ATF4, ORC1, H2BC12, MCPH1, RDM1, SLC39A7, WDR24, MRPL50, LARP7, HIRA, ELOF1, INTS2, SLC25A38, TMEM242, ZC3HC1, ESF1, MRPL17, CENPI,
PRIM1, POLE, NAE1, NOP14, LRRC37A3, RAP1B, EGFR, TSEN2, MRPS18C, TONSL, SOD2, CKS2, EED, RRP36, SRP72, ZNG1C, DDX46, POLE4, PABPN1, AKR1B15, ISL1, SUDS3, NUP58, ANKRD52, MPHOSPH8,
CNEP1R1, FRG2C, NUP88, SNRNP35, RBM22, CAND1, CALCB, GPS1, COX20, NSMCE1, FXN, CLEC18B, DUXA, CXXC1, TRAPPC5, NDUFB9, SRP9, RPTOR, DNAJC19, EIF3G, SNAPC5, CDCA8, EIF3L, IMPDH2, CEBPZ,
SUGT1, AGAP6, PSG2, ARHGAP11B, AKTIP, MPRIP, SAFB, ELP2, BAZ1B, NAA38, LSM6, PRB4, CD300C, PQBP1, DSTN, LMNA, RBM19, UPK3BL1, MRPL57, RAE1, MOCS3, SUGP1, AFG3L2, CENPQ, DHX38,
TRRAP, DHPS, TAF7, NOL11, NFYC, GCSH, DDX55, VPS13D, ZNF443, SSX2, FNBP4, ANXA8L1, KRTAP9-7, GAGE12H, PREB, HIGD2A, SLBP, MSTO1, BCAS2, CLUH, NDUFS7, ZNHIT6, DNAJC17, MRM2, DSN1,
SUPT16H, HAPSTR1, NUFIP1, EXOC1, ADRM1, RTTN, RNF11, RACGAP1, PIGU, PSME3, EXOSC5, NAF1, MTIF2, SEC61G, CIP2A, DNMT1, NPEPPS, MIS12, NDUFS2, MAP3K1, GTF2F2, DIDO1, WDR55, XPO5, TRAM1L1,
DPY30, UTP14A, MRPL43, KNL1, EIF5B, NOB1, SPRTN, PEX1, DNTTIP2, GTF3A, EGR2, VDAC1, AP2S1, HASPIN, NCF1, PMPCB, VPS16, ALDOA, ACTG1, LCE5A, THAP5, SNRPC, PSMG1, LSM12, MEPE,
AP1S2, CCDC174, NCOR1, DPM3, ACTR3C, NCAPD2, TMEM258, NUP54, MESD, ZC3H11A, IFNA1, PSMD8, UTP11, WBP1, VTI1B, BANP, KRT33A, FKBP1A, EXOSC10, MRPL27, TRMT61A, MCMBP, UROD, INO80B, RBMX2,
BNIP1, PSMD7, SPDL1, POLR1H, AK2, KLHL12, H2AZ1, MMGT1, EIF4B, MRPS5, MRPL36, PINX1, POM121, FERMT2, EIF1AY, H2BC21, H2AC6, ATP5MC1, POLR1G, UQCRB, FAR2, CCT5, CDRT15, ABRAXAS1, HNRNPC,
IGLON5, ARMC10, SLC25A26, NDUFS5, DMAC1

Cells: NB69 (Neuroblastoma Cell Line)
Setup: Timecourse, 14 Days
Phenotype: cell proliferation
